Organism: Mus musculus
Source: Enrichr library HDSigDB Mouse 2021
Set type: gene signatures collected for Huntington's disease research
Resource: https://www.hdinhd.org/

Genes (66):
- Ube2c (ubiquitin-conjugating enzyme E2C)
- Spc25 (SPC25, NDC80 kinetochore complex component, homolog (S. cerevisiae))
- Ska1 (spindle and kinetochore associated complex subunit 1)
- Ccnb1 (cyclin B1)
- Tmem97 (transmembrane protein 97)
- Rfc4 (replication factor C (activator 1) 4)
- Prim1 (DNA primase, p49 subunit)
- Fbxo5 (F-box protein 5)
- Rrm2 (ribonucleotide reductase M2)
- Ncapg2 (non-SMC condensin II complex, subunit G2)
- Kif11 (kinesin family member 11)
- Hmmr (hyaluronan mediated motility receptor (RHAMM))
- Kif22 (kinesin family member 22)
- Cks2 (CDC28 protein kinase regulatory subunit 2)
- Cdc20 (cell division cycle 20)
- Fam111a (family with sequence similarity 111, member A)
- Ncapg (non-SMC condensin I complex, subunit G)
- Aurkb (aurora kinase B)
- Shcbp1 (Shc SH2-domain binding protein 1)
- H2ac23 (H2A clustered histone 23)
- Ccnb2 (cyclin B2)
- Tacc3 (transforming, acidic coiled-coil containing protein 3)
- Cdk1 (cyclin dependent kinase 1)
- Cenpw (centromere protein W)
- Fen1 (flap structure specific endonuclease 1)
- Ckap2l (cytoskeleton associated protein 2-like)
- Birc5 (baculoviral IAP repeat-containing 5)
- Pimreg (PICALM interacting mitotic regulator)
- Nuf2 (NUF2, NDC80 kinetochore complex component)
- Mki67 (antigen identified by monoclonal antibody Ki 67)
- H2ac4 (H2A clustered histone 4)
- Cip2a (cell proliferation regulating inhibitor of protein phosphatase 2A)
- Miip (migration and invasion inhibitory protein)
- Aurka (aurora kinase A)
- Cenpa (centromere protein A)
- Tyms (thymidylate synthase)
- Aspm (abnormal spindle microtubule assembly)
- Cenpe (centromere protein E)
- Kif15 (kinesin family member 15)
- Prc1 (protein regulator of cytokinesis 1)
- Ndc80 (NDC80 kinetochore complex component)
- Knstrn (kinetochore-localized astrin/SPAG5 binding)
- Kif18a (kinesin family member 18A)
- Cenpm (centromere protein M)
- Cdca3 (cell division cycle associated 3)
- Mcm5 (minichromosome maintenance complex component 5)
- Cdca8 (cell division cycle associated 8)
- Nusap1 (nucleolar and spindle associated protein 1)
- Cdca2 (cell division cycle associated 2)
- Sgo1 (shugoshin 1)
- Ckap2 (cytoskeleton associated protein 2)
- Mis18bp1 (MIS18 binding protein 1)
- Ttbk2 (tau tubulin kinase 2)
- Dazl (deleted in azoospermia-like)
- Spc24 (SPC24, NDC80 kinetochore complex component, homolog (S. cerevisiae))
- Pbk (PDZ binding kinase)
- Incenp (inner centromere protein)
- Ncaph (non-SMC condensin I complex, subunit H)
- Melk (maternal embryonic leucine zipper kinase)
- Ccna2 (cyclin A2)
- Ect2 (epithelial cell transforming 2)
- Bub1 (BUB1, mitotic checkpoint serine/threonine kinase)
- Kif20b (kinesin family member 20B)
- Racgap1 (Rac GTPase-activating protein 1)
- Pmf1 (polyamine-modulated factor 1)
- Cenpf (centromere protein F)

Set: OPC1cyc Oligodendrocyte Precursor Cell Markers PMID30078729
Study: PMID:30078729
